Organism: Homo sapiens
Source: KEA3, kinase perturbations GEO library
Content: genes that change after a single kinase is perturbed (GEO study)

Genes (304):
LTN1, FABP5, STIP1, H2AZ1, RPLP1, POLR2J, DDX39A, ITGB3BP, DNMT1, MYL12B, EPM2AIP1, RSRC2, TMSB10, HMGN1, PSMA3, CD164, RPS7, CCNL1, RPS15, RAD21, BTF3, TAF1D, TMEM126B, SRSF2, USP48,
POLQ, SLC5A3, TMEM50B, ENY2, EIF4G2, ZFC3H1, RBM26, RPS27, PPP1CC, STIL, GYPA, LRPPRC, RANBP6, VRK2, MPHOSPH6, RPL37, EXOSC8, RPS26, RPL23A, CCT2, PUM3, ZNF721, DNM1L, RSRP1, TOP2B,
UQCRH, FXR1, HSPA8, SAE1, ZNF160, TCEAL9, PI4KAP2, TARDBP, CMPK1, MATR3, PCNT, SELENOF, RPS27A, RABGGTB, PDCD10, JAK2, DCP2, PNN, NDUFB6, NOTCH2NLA, ARGLU1, CFL1, SRSF7, CLK2, RPS16,
ARPC2, PMS1, IMPA1, ZNF692, SCAF4, LUC7L3, RPS25, HDAC1, UBE4A, SNAPC3, NKTR, NBPF14, DEK, RFC4, GOLGA8A, SRP9, PTCD3, RPL36AL, METTL17, ATP5F1E, CTNNBL1, RPL30, HSPE1, PSIP1, HNRNPDL,
CYCS, CENPU, HSPD1, DCLRE1C, DDX1, PTMA, IRAK1BP1, MMADHC, EEF1A1, PCNA, RPF1, DAZAP1, PNRC2, SNX5, HAT1, DMTF1, LSM1, PRR11, MCM3, SRSF11, EXOSC10, WSB1, PCLAF, PSMC6, ACSM3,
ZNF292, DNAJA1, IVNS1ABP, RSL24D1, SMC4, ANKRD36B, RPL4, HMGB2, PSMD6, UBR4, FKSG49, HNRNPH1, RPL27A, OLA1, PIEZO1, TTC36, KHDC4, NBPF15, PIGP, RPS21, BARD1, EIF3E, DNTTIP2, URI1, ECHDC1,
SLC25A36, TUG1, TMBIM4, TCERG1, METTL3, FNTA, PNISR, FANCL, CMTM6, DENND4B, SRSF10, VBP1, CSF2RB, CROCCP2, RPL34, RBM5, FASTKD1, EIF2S2, RPL27, EIF4A2, SSB, PSMB4, PHIP, UBR5, RPL11,
UBE2G2, EIF3L, NAA50, LDHB, RAN, PAXBP1, ATF4, SUMO1, RPS19, HSP90B1, ZNF266, OSBPL8, RBM39, RPL24, RPS23, PABPC3, PTPN7, NXF3, CD46, NARS1, SEPTIN2, RAP1B, SOD1, FCER1A, PTPRO,
RPL13A, PKD1P1, SRSF5, NPM3, HNRNPA2B1, FKBP11, HMBOX1, HMGN2, C1D, YBX1, EIF3K, PSMA4, HMGB1, BIRC2, NISCH, TMEM123, CA1, RPL6, HDC, IPO9, LOC399491, TRMT13, COX7B, MORF4L1, RPS27L,
SS18L1, SRSF4, HP1BP3, RPL14, SRSF1, UTP11, DDX5, SERBP1, RARS1, NSA2, ARPC5L, RPS13, RPL10A, SLC25A37, DHX15, MAT2A, SNRPE, AK6, ELOC, B2M, HLTF, CCT8, LSM3, USP16, TFRC,
MTF2, GABBR1, RPL21, RPL7, PIKFYVE, OAT, XPOT, ATP5PB, ITGA4, CTTNBP2NL, CBX3, ERH, CCNL2, CAPRIN2, KNTC1, MTERF3, SAMSN1, ZNF589, SLIRP, NPIPA1, ZNF638, PLCXD1, ZC3H15, TOPBP1, GTF2H3,
FNBP4, TMSB4X, MAN2A2, SLTM, GGCT, PPIB, PSME2, COPB1, SREK1, KDM5D, USP1, ORC6, TXNL1, ATP5PF, CDC7, UROD, SON, RPS24, MS4A3, HSP90AA1, ARHGDIB, COXFA4, MPDZ, HMGN3, N4BP2L2,
SUZ12, UBA2, RPS18, COX7A2

Set: JAK2 KNOCKDOWN HUMAN GSE54645 SAMPLE 2067
